Mapping Allelome Tissue-Specific Allelic GSE75957 10
Mus musculus, Enrichr library RNAseq Automatic GEO Signatures Mouse

Study: GSE75957
Set type: genes differentially expressed between conditions of a GEO RNA-seq study

Up-regulated or higher (250):
Prodh, Slc25a20, F10, Bhmt2, Kat2b, Ccdc107, Tspan12, Ddt, F5, Slc38a3, Akr1c14, Cdh2, Lpin1, C130074G19Rik, Clu, Proc, Ebp, Mup9, Atl2, Itih4, Mtrnr2l7, Ahcyl, Iqgap2, Fads2, Plcxd2,
Prlr, Erap1, Gch1, Errfi1, Fads1, Nadk2, Comt, Rida, Aldob, Pten, Slc25a15, Eci2, Adtrp, Ehd3, Slc7a2, Adipor2, Apob, Crot, Sec14l2, Kynu, Lactb2, Msra, C1rl, Ctsh, Rhobtb1,
Zhx3, Hmgcs2, Slc6a13, Retreg1, Rapgef4, Slco1b2, Bdh1, Glul, Tef, Scd1, Zcchc24, Acsl5, Aldh2, Sod1, Haao, Agmo, Acsl1, Dmgdh, 9930111J21Rik2, C4b, Egfr, Herpud1, Pgrmc1, C3, Stard10,
Entpd5, St3gal5, Golim4, Cps1, Atp11c, Sephs2, Stab2, Mgst1, Hnf4a, Lurap1l, Hsd11b1, Pck1, Adk, Sdc2, Arhgap35, Glud1, Cyp2e1, Ctsc, Narf, Alb, Pcmtd1, Selenop, Prkd3, Kng1, Gabarapl1,
Shmt1, Ttpa, Fmo5, Ndrg2, Ambp, Nipsnap1, Ell2, Cpt1a, Vps13d, Lrpprc, Osbpl1a, Tmprss6, Dpp4, Acad11, Mia2, Serpinf1, Fech, F2, Etfdh, Cp, Acadvl, Pcyt2, Echs1, Reln, Slc37a4,
Ghr, Nr1d2, Vwa8, Rgn, Ptprd, Adh5, Hacl1, Pank1, Nfib, Gm17132, Fmo1, Hsd3b7, Sdc4, Slc1a2, Serping1, Cldn12, Mpc1, Gm42669, Por, Serpinf2, Aldh6a1, Abcc2, Apoe, Gpx1, Asl,
Pygl, Tprkb, Nat8f2, Deptor, Phyh, Acbd5, C1s1, Idh1, mt-Co3, Oat, Upb1, Abat, Gulo, Hpx, Dhdh, Paqr9, Col18a1, Dennd5b, Nit2, Sod2, Tlcd4, Cfb, mt-Atp8, Acaa2, Cd302,
Cyp2d22, Tmt1a, Dcaf11, MARC2, Angptl4, Vtn, Gpam, Serpind1, Gpt2, GM21897, Suox, Adh1, Serpina10, Sord, Acox1, Tmbim6, Ephx1, B2m, Slc25a13, Lcat, Mbnl1, Msrb1, Hspa9, Bnip3, Apoc4,
Galm, Apom, Zbtb20, Chchd10, Pde3b, Mtarc1, Mthfd1, Rnf217, Dhcr24, Nnt, Gstz1, Mmut, Apoc1, Sc5d, Chuk, Cyb5a, Cat, Lipa, Sucla2, Gc, Nr1h3, mt-Nd3, Gcdh, Elovl5, H2-Q10,
Slc25a1, Hacd3, Got1, Gclc, Ass1, Gm17131, Apoa2, Prdx6, Acsm3, Scp2, Inhca, Fga, Ppm1k, Prdx1, Lpin2, Abcb4, Serpinc1, Cdo1, Glyctk, Igfbp4, Mttp, Acadm, Aldh7a1, Chd9, Dgat2

Down-regulated or lower (250):
Septin9, AI661453, Sfi1, Tagln2, Tpm4, Wwc2, Ywhag, Rap2c, Rapgef1, Ywhae, Slc7a1, Lama1, Shisa5, Tbrg1, Itga3, Atp6v0c, Maged2, Ralbp1, Helz, Btg2, Unc5b, Pip5k1a, Nid1, Plekha6, Trrap,
Slc4a2, Luzp1, Ywhab, Eif1, Rhob, Leng8, Las1l, Grb10, Poldip3, Tmem123, Mapre2, Limd1, Map7d1, Zbtb10, Tardbp, Arhgdia, Pakap, Wdr1, Ywhaz, Dot1l, Vcl, Wwtr1, Hbb-bt, Prrc2a, Rlim,
Kazn, Tmsb4x, Lamb1, Plekha7, Mprip, Hnrnph1, Myadm, Mta3, Gnb1, Atp1b3, Vat1, Rbbp7, Nin, Pxn, Tuba1b, Tns3, Maoa, Jup, Ube2h, Ripor1, Actn4, Pkm, Slc13a4, Etl4, Cul4b,
Hmgn5, Atp6v1b2, Tnfaip2, Jade1, Adam10, Rnd2, Ptma, Actr3, Mvp, Rpl3, Rybp, Slc38a1, Krt18, Natd1, Morc4, Gnb2, Dsp, Actg1, Creb3, Rbms2, Iqgap1, Ndrg1, Unc119b, Kat7, Ap2a2,
Prrc2b, Csrp1, Ezr, Pea15a, Marcksl1, Brd3, Tfrc, Tpm1, Adcy7, Septin11, Cfl1, Slc7a5, Epas1, Slc2a1, Ets2, Psap, Pabpc1, Ppp2r3a, Inf2, Csnk1e, Rflnb, Phlpp2, Myof, Rbms1, Myl12a,
Lasp1, Uba6, Gnai2, Kit, Niban2, Lamb2, Krt8, Alpl, Cmtm4, Akt1, Smtn, Myh9, Pdlim1, N4bp2, Klf6, Serpine2, Iqsec1, Mest, Ctnna1, Hspg2, Anxa5, Pcbp1, Ehd1, Atp11a, Jade3,
Slc3a2, Spen, Anp32b, Khnyn, Anxa2, Mef2d, Col4a2, Arhgap31, Ube2z, Rad21, Tnrc18, Nabp1, Dlgap4, Cdh3, Nid2, Mbnl3, Gm11410, Anxa4, Serpinh1, Cd9, Sparc, Grb2, Brd4, Ahnak, Myo1c,
Adgrg6, Arhgap1, Slc25a4, Tinagl1, Itga5, Vasp, Cdh5, Slf2, Flnb, Tacc2, Ube2o, Zfp568, Tpcn1, Uaca, Septin8, Hnrnpa3, Lamc1, Atxn10, Cul7, Ankrd13a, Llgl2, Tgm2, Map4, Anapc2, Klhl13,
Lzts2, Slc38a6, Glmp, Fbxw8, Zwint, Arhgef6, Dnmt3a, Septin4, Tdrp, Arhgef1, Sema4d, Lama5, Dlg5, Sec14l1, Rap1b, Baz2a, Pip4k2c, Amot, App, Tgfbr3, Bbx, Tmod3, Ddb1, Lgalsl, Lrp10,
Ctdspl, Maged1, Dsc2, Dysf, Map4k4, Arhgap23, Slc30a4, Adgrf5, Afap1, Podxl, Esam, Stard8, Git2, Zfand2a, Plagl1, Arhgap10, Myh10, Col4a1, Dock9, Fndc3b, Hnrnpa1, Brpf3, Sin3b, Arpc1b, Clip2
